# BRD-K12343256_trametinib_A549_24_h_3.33_um

Organism: Homo sapiens
Source: Harmonizome dataset LINCS L1000 CMAP Signatures of Differentially Expressed Genes for Small Molecules
Set type: small molecule perturbation
Association: gene-small molecule associations by differential expression of gene following small molecule perturbation
Measurement: gene expression by L1000 assay

Increased expression (169):
ST6GALNAC2, LOX, HMGCR, SIK1, PHYH, BNIP3L, DUSP14, IGFBP3, EPAS1, EFNA1, SEMA3B, VGLL4, COL1A1, MTMR11, IGFBP7, PDZK1IP1, SPINK2, IL32, CFB, FILIP1L, ARL6IP5, ANXA4, ABLIM1, GPX4, TAX1BP3,
DSP, RHOB, FOXO4, SLC7A7, SOX4, MSMO1, HGSNAT, VCL, AHNAK2, SGK1, SFN, JUND, SPARC, SULT1A1, SLC6A8, EPB41L3, HOXA5, RETREG1, DNAJC15, TXNIP, ADGRG1, ADAMTS1, JUN, UGDH, KRT14,
CYP4B1, DCN, POSTN, MXI1, PDGFD, COL4A1, IGFBP6, ASAP2, SPON2, EPS8L2, STXBP2, CDKN1C, ERBB2, GJA1, KLF6, HSPB8, NREP, CCN5, LTBP2, DLG5, HMOX1, OPTN, GADD45B, CD99, DEPP1,
NR3C1, NUPR1, PXDN, SCARB1, GLUL, YPEL5, MCAM, CFD, CTSA, SYNPO, FLNB, ZFP36, DNAJB2, OBSL1, SEMA6A, ABHD4, SYNGR3, PIEZO2, CTTN, CCNG2, ECM2, RAB32, GATA3, NDRG1, ATF3,
CRYAB, STOM, TCFL5, MFAP5, GDPD5, CALCOCO1, SKAP2, RASSF2, SNAI2, LAMA3, IFI27, CAT, SULT1A2, MAF, PECAM1, HBP1, RAB9A, MEOX2, AVPI1, PSMB8, VAT1, PIK3IP1, TPM2, AKR1C2, TUFT1,
SCD, TRIM29, HADHA, AKR1C3, ADIRF, PLCB4, NPIPB3, AKR1C1, FOSL2, ALDH3B1, FLRT3, MINDY1, PYCARD, ORAI3, TSC22D3, PDCD4, IGKC, HLA-F, FBN1, NFIL3, GLS, SHTN1, COL9A3, TSKU, FOLR1,
KRT17, ACSF2, SFXN3, CLEC3B, MVP, SYNE2, JUP, MAP7, FSTL3, KRT5, ASS1, 1060P11.3, MAOA, MATN2, SERPINE1, TAGLN2, STAT3, AHNAK, DUSP1

Decreased expression (174):
EPHA2, STEAP1, POLE2, FBXO5, IER3, PKIA, SERPINE2, POLR3K, GABRA2, NRGN, SOX9, MCM5, ENC1, NCAPG, MMP9, ETV1, MSH2, MCM10, CCNA2, DEFA4, GSAP, RRM2, CKLF, FKBP14, CEACAM1,
RFC3, HP, SPRY2, LIG1, YKT6, SPC25, NEIL3, GTSE1, YRDC, NT5E, PHLDA1, HJURP, STX1A, SMC4, DLGAP5, TMEM97, SPRY1, LMNB2, PSAT1, ASNS, MCM3, UBE2C, SHCBP1, UBE2S, TRIB2,
CHEK1, CDH3, CXCL8, PDE4B, LTF, RAD51AP1, IL13RA2, DUSP6, PHGDH, ORC6, DSCC1, RRP15, AURKA, MCM4, ANXA3, SLC20A1, SLC35F2, SPARCL1, PDSS1, GINS3, ETV5, RGS4, GINS2, KIF20A, NSD2,
NPY, RFC5, BLM, RFC4, CRISP3, PLK1, PCSK1, LAMP5, CDC25A, KIF14, ATAD2, LHX2, AGR2, DTL, SPON1, USP1, DBF4, WDHD1, TMPO, SORL1, TK1, E2F8, WNT5A, IGFBP4, IGFBP5,
C7, SLC7A8, MUC5B, GDF15, EXO1, SPRY4, MIS18A, ID1, TSPAN8, ARL4C, TACC3, PPAT, NAV3, TSPAN5, MAD2L1, RPIA, TFF3, NTS, LMNB1, FANCI, CCND1, CDK1, HMGA1, HMGA2, ETV4,
MYBL2, ECT2, RRS1, SFRP1, IL1R2, TSPAN13, DUSP4, SKP2, PRKCH, TIPIN, CENPA, KIF18B, TRIB3, CENPE, SYT1, CHEK2, RFC2, TFPI2, SPRED2, FEN1, FOSL1, WDR3, SQOR, PITPNC1, LYZ,
CIT, ITGB5, SUV39H1, PIH1D1, TYMS, ASRGL1, BIRC5, CDCA4, GCA, RGS2, PTPN12, NOP2, CXCL1, RAP1GAP, PRIM1, IGFBP2, HAT1, DCBLD2, MLPH, CDC6, CDT1, COQ8A, TMEM158, DKK1
